# CPC020 PC3 24H-BRD-K37194137-10.0

Organism: Homo sapiens
Source: Enrichr library LINCS L1000 Chem Pert
Set type: genes differentially expressed after treatment with a drug or compound
Resource: https://clue.io/

Up-regulated or higher (21):
ABCA5, ADH5, AK2, ATP2C1, ATP8A1, C2CD5, CLN5, CRTC3, CRY2, CYP2A6, ERLIN1, KRT5, L1CAM, PLXDC1, RBM15B, RFX1, SLC30A10, SNCA, SPPL2B, SQLE, TCF12

Down-regulated or lower (5):
ACAA2, ADAM17, CNOT4, COPZ1, EIF4EBP1
